MCF7 WP1066 10UM 24H
Homo sapiens, Enrichr library Sciplex Drug Perturbation Signatures 2025

Set type: genes differentially expressed after treatment with a drug or compound
Resource: https://jaspar.elixir.no/

Up-regulated or higher (499):
AARS1, ABCC5, ABHD12, ABHD2, ABTB2, ACADVL, ACOX1, ACTN4, ADAM10, ADAM17, ADAMTS19, ADCY9, AFF1, AGPAT3, AHCYL2, AHNAK, AKAP13, AKAP9, AKR1C2, ANAPC11, ANKRD17, ANKRD52, ANLN, AP1B1, AP2S1,
APLP2, APOD, APOLD1, APP, APTX, ARF4, ARHGAP24, ARL6IP1, ASAP2, ASCC1, ATG2B, ATG7, ATP5F1E, ATP6V0D1, ATRNL1, AUTS2, AVL9, BCAP29, BCAS2, BCAS3, BCAS4, BCL2L1, BCLAF1, BRMS1L, BSG,
BTAF1, CA12, CACNG4, CALR, CALU, CAMK2G, CAMSAP2, CAMSAP3, CANX, CBFA2T2, CCDC12, CCDC6, CCND1, CCSER1, CCSER2, CD151, CDC37, CDC42BPB, CELSR2, CENPB, CENPE, CEP350, CERS2, CERS4, CFAP161,
CGN, CHD4, CHST15, CLDN3, CLIP1, CLPTM1, CLTB, CMTM4, CNNM2, COL12A1, COP1, COX5B, COX6A1, CPA6, CPAP, CPNE3, CPSF7, CRTC1, CSDE1, CST3, CTNNAL1, CTSA, CTSB, CTSD, CUTA,
CYP1B1, DAAM1, DAG1, DCBLD2, DCDC2, DCP1A, DDAH1, DDR1, DDX18, DHCR7, DHTKD1, DIP2B, DIP2C, DLG5, DMWD, DMXL1, DNAJC11, DNAJC2, DNAJC3, DRC4, DSPP, DST, DUSP4, EAPP, EHMT1,
EIF2AK1, EIF2AK3, ELK4, ELOVL2, EMCN, EML5, EMP2, EPB41L1, EPCAM, ERBB4, ERC2, ERCC1, ESR1, ETFA, EYA2, FAM177A1, FBH1, FCHO2, FGD4, FLNA, FLNB, FLOT1, FNBP4, FOXK2, FOXO3,
FREM2, FUT8, GABPB1, GALNT3, GANAB, GDNF, GEN1, GIGYF2, GINM1, GLG1, GNB1, GOLGB1, GPAA1, GPHRA, GPR157, GPR39, GPRC5A, GRAMD1A, GREB1L, GRHL2, GRINA, GTF2IRD1, H2AC6, H2AZ1, H2AZ2,
H3C4, HACD2, HACL2, HIF1A, HIP1, HIVEP3, HMGCS1, HNRNPF, HNRNPL, HOOK2, HRNR, HS3ST3A1, HSPB1, IDE, IDH2, IDI1, IFI27, IFI6, IGFBP4, IGFBP5, IMMT, INSIG1, ISG15, ITM2C, ITPKC,
JAK1, JARID2, JUND, JUP, KALRN, KATNIP, KDELR1, KDM5B, KDM6A, KIAA0232, KLF7, KLHDC2, KLHL22, KLHL23, KMT2C, KNL1, KNTC1, KPNA1, KRT8, KTN1, LAMP2, LARGE1, LARP1, LARS2, LDLR,
LGALS3BP, LMBR1, LMBRD1, LOC112694756, LRP1B, LSG1, LSM4, LYPD6, MACROH2A1, MALRD1, MAN1A1, MAP2K2, MAP2K4, MARCHF7, MAZ, MBOAT1, MED12, MED13, METTL16, MGST1, MKI67, MLXIP, MORF4L1, MPP2, MRPS18B,
MTCL2, MTMR6, MUC1, MYBL1, MYH14, MYH9, MYO1B, N4BP3, NAA25, NBEA, NBEAL2, NCAM2, NCAPG2, NCOA2, NCOA3, NDUFA13, NECAB1, NECTIN2, NEDD9, NEMF, NFATC3, NHSL1, NOL10, NOTCH3, NPEPPS,
NPNT, NR5A2, NRP1, NUCB1, NUP160, NUP210L, NUSAP1, OAZ1, OLA1, OPA3, OSBP2, OSGIN2, P4HB, PACS1, PAK4, PAPSS1, PARD6B, PAWR, PCDHB16, PCLO, PCYOX1, PDCD4, PDCD6, PDLIM1, PDZRN3,
PER2, PERP, PGP, PHF2, PHF21A, PHKB, PHLPP1, PIEZO1, PKP4, PLEC, PLEKHA6, PLEKHB2, PLOD2, PLXDC2, PNKD, POLK, POLR2A, PPCDC, PPFIA1, PPP1R13B, PPP1R16A, PPP3CA, PPP4R1, PRC1, PRDM2,
PRKCSH, PRPF6, PRR11, PSD3, PSMD1, PSME4, PTEN, PTMA, PTPN12, PTPRF, QRICH1, RAB3D, RAB6A, RABEP1, RABEPK, RABGAP1, RAD51C, RAI1, RB1, RBM14-RBM4, RBPJ, RCAN2, REEP5, RERE, RET,
REV1, RHBDD1, RHOB, RHOD, RMND5B, RNF115, RNF4, RPL18, RPL30, RPL36A, RPL37A, RPLP1, RPS11, RPS16, RPS5, RREB1, SAMD12, SAMD4B, SCAF11, SCRN1, SCUBE2, SDC1, SEC13, SEC14L1, SEC16A,
SEC61A1, SECISBP2L, SEPTIN11, SERINC1, SERINC3, SERINC5, SETD1A, SETD5, SFTPA2, SH3BP5, SHARPIN, SHISA9, SHTN1, SLC25A25, SLC30A5, SLC30A6, SLC30A7, SLC35E1, SLC38A1, SLC39A6, SLC39A9, SLC3A2, SLC6A14, SLC6A6, SLC9A1,
SMAD5, SMARCB1, SMG5, SMG7, SNF8, SNRNP200, SNX5, SORT1, SPAG1, SPATS2L, SPG7, SPINT2, SPOPL, SPTAN1, SPTBN1, SPTBN2, SQLE, SQSTM1, SREBF2, SRGAP1, SRSF4, SSNA1, STC2, STK38, STX12,
STX16, STYXL1, SUMO2, SURF4, SYTL4, TACC1, TANC1, TAOK1, TAOK3, TASOR2, TBC1D5, TBX2, TEAD1, TESK2, THOC2, TINCR, TMBIM6, TMED10, TMEM109, TMEM132A, TMEM184A, TMEM192, TMEM238, TMEM9, TMOD3,
TMPRSS4, TNPO2, TNRC18, TOB1, TPD52L1, TPM4, TRERF1, TRIM28, TRIM37, TRPC4AP, TRPM7, TSPAN12, TTLL10, TUBB4B, UBE2G1, UBE2H, UBE2I, UBL4A, ULK1, UQCRH, USP8, VMP1, VPS50, VPS8, WDR26,
WDR33, WDTC1, WNK1, WSB1, XBP1, XIAP, XPO6, XRCC2, YARS1, YWHAQ, YWHAZ, ZBTB1, ZFHX3, ZFPM1, ZMIZ1, ZMYM4, ZNF254, ZNF33A, ZNF43, ZNF609, ZNF708, ZNRF1, ZNRF2, ZZEF1

Down-regulated or lower (500):
RAP1B, METTL15, LRMDA, SDK1, NFX1, SGCG, NRIP1, MYO6, SUPT16H, SNX13, TRAP1, DCAF5, CMIP, WWP2, STX8, DYNC2I2, MAN2C1, HSP90AB1, RAB31, TMEM120B, RILPL1, ATP9A, GNAQ, PRPF40A, COL4A5,
VPS41, ANXA7, RPL7A, ODR4, EZR, ANKRD28, CDT1, FGF12, SRRM1, LRP6, UBE3A, NOS1AP, PREX1, TRPS1, ABI2, SYT1, MRPS34, MMAB, ATP5MG, VSIG10, NUFIP2, ERP29, MIB1, COA1, TOR1AIP2,
ROCK1, KRT80, TNRC6A, RGS3, GFRA1, OGFOD3, AREG, RBM15, ABHD3, TRIM25, KIF21A, ABCB9, ZNF217, FNBP1L, RUNX1, BICDL2, EIF3E, LPCAT1, WAC, PKM, KDM6B, IGF1R, SAP130, FTO, RFX7,
UBC, UQCRC1, NUMB, FBXL20, CHD8, UBE2O, SACK1B, RPSA, B4GALT1, CAPZB, LDLRAD4, STX6, TMEM164, CTNND2, BRCA1, RAB11FIP3, DDX42, REPS1, PPP1R10, TMEM64, SYTL2, ZFAND3, APPBP2, SSR2, SCAI,
NCKAP5, SUCLG2, RPL12, TM7SF3, YWHAE, GNA14, MECP2, CDK17, CLOCK, ATXN3, EPHA4, NUP205, UBE2K, TFDP2, FAM120A, RPL35A, VAV2, POM121C, GAPVD1, COL18A1, LYPD6B, KIF3B, MRPS23, MAN2A1, NBEAL1,
WDHD1, SNRNP70, PTPN3, SLC9A7, PBX1, DENND4A, PPP1CA, NBPF10, HSPD1, CDV3, ERBIN, RTN4RL1, AK1, KLHL20, ZNF335, PPP2R5A, KRT18, SAP30BP, RPS6, WDR70, PTK2, RCL1, MAP3K9, TCERG1, LONP2,
KIF13A, HNRNPA1, CUL4A, DOP1B, ACTG1, VAMP8, ZNF124, CHCHD2, ABCA5, GPBP1, CHD1, LRBA, SUGP2, DTNA, IST1, DPYD, TBCD, RPL32, H3-3B, CLTC, NIPBL, RPTOR, ARSG, CLDN7, DHX9,
TFF1, SRSF10, RCC1L, FBXO42, PPP1R12A, ADCY1, KYNU, UBL3, STK24, TCF20, ZMYM2, SEMA3C, ANK3, MAL2, GREB1, SHANK2, RPL7L1, RPS14, TET2, THSD4, RPL19, DSCAM, FCHSD2, DAD1, APBB2,
RPS8, TTC3, MSMO1, RGS6, MRPL13, CCDC125, ZNF644, NSMCE2, MAML2, DIPK2A, PUS7, ABHD18, XPR1, S100A10, VGLL4, ALKBH5, ZMYND8, DTNBP1, PSMD12, PDS5B, PPP1R12B, RBM25, ZNFX1, DNAJC7, PMEPA1,
SMYD3, FMN1, GALNT2, PITPNC1, IWS1, PRAG1, SNX24, LONRF2, FUS, PCNX2, PYGL, DDX17, WDR59, BPTF, ZSWIM6, USP9X, KIF5B, KHDRBS1, AGAP1, ACYP2, ATAD2, ENAH, SYNGAP1, MAP4K4, USP33,
CSAD, GNGT1, LRP5, TSC22D1, HMG20A, CLASP1, TMED8, MBD5, RPLP2, LAMTOR4, RAB30, BRD10, RPS3, SIKE1, PCBP2, ABL2, TENM3, WRN, BMP7, TFRC, ALCAM, CAMK2D, DNAJC5, ENSA, ENOSF1,
CDK13, CALCR, XPOT, SPAG9, EPC1, MDM2, COG8, RPS19, NPAS3, EPC2, TBL1X, DCTN5, PAN3, RANBP17, SKA2, GSK3B, PHACTR2, NT5C2, TCF25, THOC7, GPR107, BDP1, PTGES2, EHBP1, PEBP1,
IVD, IQANK1, GPHN, FRMD5, HIPK1, KAT6B, SIPA1L3, COX8A, THADA, ZNF107, LLGL2, WDPCP, MAP3K20, GALNT11, RPS9, SEPTIN9, MYO5C, MED13L, KIF1B, RPS6KB1, ADGRV1, COMMD1, HMCN1, TCF12, SMC4,
CTCF, GAPDH, RAD51B, STRN3, UBE2B, PABPC1, GNAS, FOXRED2, NRDC, XPO7, MACF1, NEK7, GNA12, RBMS1, SYNE2, MARCHF6, PPP2R2A, PPP6R3, PCED1B, CLINT1, RPAP2, NAP1L1, PLCB1, PHF14, CYP20A1,
TOGARAM1, ROBO1, DICER1, ELOF1, CCNK, PARD3, ATE1, SERBP1, SEC11A, HMGB1, SMARCA4, EIF4G2, CYBA, PFKP, PPP2R3A, FBXO11, CYRIB, PRKCE, ZRANB3, ATP11C, NUCKS1, NHP2, PPP4R3B, EVL, PCNX4,
MAML3, TGOLN2, ABLIM1, ARHGAP5, PRRC2C, MKLN1, ASPM, PRICKLE2, KDM2A, MCM10, PTPRK, RBM8A, RPL31, MROH1, TOP6BL, RAB2A, HDLBP, NBPF15, ELP2, RACK1, ASCC3, FBXW4, CDIN1, NRBP1, ALMS1,
TRIP12, MBTPS1, RSF1, NLK, ERC1, TRIM66, RPL23A, NVL, DNASE2, CAND1, CLSTN1, VPS13B, C2CD5, TPM3, ZNF800, PPIG, KRT19, SERP1, SPATA13, RBM39, DDX6, RPL29, RPS4X, IMMP2L, ANKS1B,
AP3B1, RPRD1A, GATA3, SLC25A24, LIN7A, PUM2, PPIB, FRYL, DENND1A, SRPK2, SUPT20H, PSPC1, TMX1, PPP2R5C, WWOX, PRDX2, GET1, ANKRD13D, EPS15L1, INPP4B, KCTD13, ASH1L, NAALADL2, SMG1, LUZP1,
HSP90AA1, TUSC3, ECPAS, PHACTR4, ATP8B1, WIPI2, SFPQ, DYNLL2, KIAA1958, CCT3, UTRN, HOMER2, DDHD1, IGSF1, FKBP4, PRR14L, CEP104, RPL4, MTHFD1L, HNRNPU, NOP58, USP6NL, MYO1E, ARIH1, PDS5A,
CTNNB1, RPL9, NTN1, PRKG1, RNPS1, FAM174B, SLC25A37, DNMBP, SETBP1, TLK2, GPATCH8, CD24, HECTD4, TUG1, EIF3G, PLEKHA5, EIF4G3, UBR5, PTPN1, PAPOLA, RCOR1, RAB3GAP2, NACC1, SLC7A2, IPO7
